IRF8 KO MOUSE GSE24972 CREEDSID GENE 2998
Mus musculus, Enrichr library TF Perturbations Followed by Expression

Study: GSE24972
Set type: genes differentially expressed after knockdown, knockout, mutation or overexpression of the named gene
Resource: http://www.ncbi.nlm.nih.gov/geo/

Up-regulated or higher (178):
Acp5, Adam9, Akr1b10, Alkbh6, Antxr2, Anxa1, Arl2bp, As3mt, Atox1, Bckdhb, Bet1l, Bhlhe41, Btla, Capns1, Ccr5, Cd200, Cd69, Cd72, Cdc26, Cecr2, Cenph, Cenpu, Cep192, Cep78, Ciart,
Cks2, Clcn5, Cnih2, Copg2, Ctse, Cxcr4, Cyb5r3, Cyp39a1, Dcps, Ddit4, Ddx50, Dmxl1, Dnah8, Dpy19l4, Dram2, Eid3, Elac1, Emb, Eno1, Entpd1, Epm2aip1, Ergic1, Fahd1, Fhl3, Fkbp5,
Fmr1, Gbp2, Gdpd3, Gkap1, Glo1, Gnaq, Gprc5b, Gtf2a2, H1f2, H4c6, H4c9, Herc6, Hmgn3, Hs3st1, Ifi211, Ifit3, Ints2, Jchain, Lage3, Lcorl, Leprotl1, Lilra6, Lypla1, Magohb, Map3k5,
Marcks, Mblac2, MIR103A2, Mir15a, Mir186, Mir19a, Mir20a, Mir302b, Mir32, Mir374b, Mir505, Mospd1, Mospd2, Mrpl17, Mrps10, Mrps26, Mtx2, Nfam1, Niban3, Nod1, Nutf2, Nxpe2, Nxt2, Oser1, Pcp4,
Pdcd4, Pdpr, Pex7, Phf23, Pik3ip1, Pip5k1b, Plgrkt, Pnpla2, Ppih, Praf2, Primpol, Prmt1, Ptger4, Ptms, Ptpn14, Ptpn22, Pxdc1, Rexo2, Rnf169, Rnu12, Rrp1b, S1pr3, Cd36, Scarna8, Sla, Sepsecs,
Sesn1, Sft2d3, Sgk3, Slc10a7, Slc15a2, Slc16a7, Slc25a2, Slc25a53, Slc9c1, Smc6, Snora19, Snora21, Snora24, Snora2b, Snora69, Snord15b, Snord52, Snord58b, Snord68, Snord73b, Snrpa1, Snrpb2, Spata24, Ssr2, St6galnac1,
St6galnac2, Surf4, Sympk, Taf10, Tecr, Tex38, Tlr6, Tm2d1, Tmem106b, Tmem19, Tmx4, Tnfsf10, Trmt10b, Tsc22d3, Tsga13, Ttll1, Tubg1, Tyw5, Uck2, Usp3, Vcl, Xist, Xpnpep3, Zfp1, Pex1,
Zfp36l2, ZNF483

Down-regulated or lower (273):
Ndufb10 Acadl Mrps12 Vpreb3 Zcchc9 Pepd Atg4c Cd84 Snora44 Mir16-1 Polr2l Snord35b Eif2ak2 Kmo Gapt Tmem60 Gpd2 Gtf3c2 N4bp2l2 Nmt2 Ccne2 Terf1 Dipk1a Itgb7 Stard6
Il5ra Mims1 Tmem69 Serpini1 Katnbl1 Acot9 Rab11fip2 Crisp3 Gzma Gid4 Igkj1 Pdhb Ccdc112 Spic Arl6ip6 Hspa1l Chordc1 Oma1 Tmem229b Dnajc18 Lgals1 Chmp3 Slc2a1 Il9r Mepce
Snord34 Sema5a Prpsap1 Qser1 Sfmbt1 Cyb5d1 Phf5a Cflar Ell2 Slc4a7 Tram1 Fbxo28 Nifk Pik3c2a Tlr7 Phactr4 Tent5a Ppp4c Stard3nl Zscan29 Auh Mrpl32 Snord38a Bcl6 Trim5
Snora20 Rif1 Ctsk Tyw2 Nabp1 Cep44 Snord37 Smc2 Zbtb43 Ggps1 Ap1s2 Syne2 Cenpq Dennd10 Mgat2 Rasgef1b Hepacam2 Pggt1b Atg14 Kdg4 Adam19 Tmem71 Nup133 Uba6 Smim7
Etv6 Phyh Gcnt1 Plbd1 Dhx40 Catsper2 Hsph1 Marveld2 Ctns Xylt1 Slc25a32 Psmb3 Clec12a Get3 Casp4 Kbtbd3 Snx6 Lgmn Utp18 Hacd2 Higd1a Micu3 Stk3 Carf Mbnl3
Med21 Slc30a4 Lmbrd2 Mrps33 Sec23b Ehd4 Slc1a5 Mrpl22 Icosl Rab12 Tbc1d25 Snora5c Med6 Cep162 Rars2 Gnpnat1 Sting1 Dynll2 Ermp1 SNORA2C Gpr174 Tpd52 Mdc1 Bex3 Mapda
Efcab7 Prim1 Echdc1 Carmil1 Ccr6 Parp14 Glmn Ttc9c Kynu Snord33 Slfn5 Hif1an Fyb1 Parp3 Rrs1 Acsl5 Eps8l1 Gbp4 Mir15b Lrrc8c Pdia6 Nqo2 Pfdn6 Ly6d Suv39h2
Lacc1 Sike1 MCTS2P Babam1 Ppp1r9b Mad2l1bp Cct5 Arl5b Eapp Dnajb1 Mob1b Rhebl1 Uty Trim13 Pank3 Alg6 Pdxdc1 Ceacam1 Rnf19a Ifi209 Ccnyl1 Mir340 Nucks1 Pttg1 Cmtr2
B3galt2 Bcl9 Cdc27 Snord73a Lrrk2 Cers4 Rnaseh2b Rsu1 Mrpl23 Ap1s3 Ofd1 Rfc3 Thap6 Tacstd2 Pcgf1 Trafd1 Haus1 Isy1 Snord49b Cst3 Snora30 Mgst2 Mtrf1l Phf20l1 Hspa4l
Snord61 Apoo Trps1 Traf1 Lilrb4a Cdkl5 Drc8 Tmem68 Mad2l1 Snord1b St7l Rbm41 Kctd4 Rcor1 Rdh12 Tatdn1 Slc35c1 Polr2i Amn1 Pigh Tgds Rab9 Cd48 Rad9b Rab18
Gch1 Abhd6 Zbtb11 Pdcd6 Ppp2r5e SNORD103C Tmem128 Ogfrl1 Ddx3y Rplp1 Ndc80 Ripk2 Fam169b Xbp1 Ifnk Adat1 Mrps18c Gskip Casp1 Cables2 Gpr171 Cdyl Ccdc71l
